Gene set: LJP006 SKBR3 3H-AZD-8055-0.12
Species: Homo sapiens
Database: Enrichr library LINCS L1000 Chem Pert
Set type: genes differentially expressed after treatment with a drug or compound
Resource: https://clue.io/

Up-regulated or higher (32):
- ABLIM1 (actin binding LIM protein 1)
- ACOX2 (acyl-CoA oxidase 2)
- ALDH1A3 (aldehyde dehydrogenase 1 family member A3)
- ANXA3 (annexin A3)
- C2CD5 (C2 calcium dependent domain containing 5)
- CD55 (CD55 molecule (Cromer blood group))
- CLU (clusterin)
- CX3CR1 (C-X3-C motif chemokine receptor 1)
- ETV1 (ETS variant transcription factor 1)
- GRB7 (growth factor receptor bound protein 7)
- GULP1 (GULP PTB domain containing engulfment adaptor 1)
- HBP1 (HMG-box transcription factor 1)
- HOOK2 (hook microtubule tethering protein 2)
- HOXA5 (homeobox A5)
- HSP90B1 (heat shock protein 90 beta family member 1)
- IRS2 (insulin receptor substrate 2)
- LPIN1 (lipin 1)
- LYPD1 (LY6/PLAUR domain containing 1)
- MBNL2 (muscleblind like splicing regulator 2)
- MECOM (MDS1 and EVI1 complex locus)
- NEBL (nebulette)
- OAS1 (2'-5'-oligoadenylate synthetase 1)
- PALLD (palladin, cytoskeletal associated protein)
- RCBTB2 (RCC1 and BTB domain containing protein 2)
- RNMT (RNA guanine-7 methyltransferase)
- RSRP1 (arginine and serine rich protein 1)
- SOX9 (SRY-box transcription factor 9)
- TFAP2B (transcription factor AP-2 beta)
- TJP2 (tight junction protein 2)
- TMT1A (thiol methyltransferase 1A)
- TRA2A (transformer 2 alpha homolog)
- TSC22D1 (TSC22 domain family member 1)

Down-regulated or lower (39):
AGT, AKAP12, AQP1, ARPC5L, BAG2, CCND2, CD200, CD93, CDC25A, CDH2, CNN3, COL15A1, CTSH, CXCL13, EHD4, FAS, FASTKD5, GAS1, GJA1, GREM1, HSPA1A, ITM2A, JMJD6, MALL, MT1X,
OLFM4, PHLDA2, PTGS2, RAD23B, RANBP1, SERPINE2, SERPINF1, SLC27A2, SLC30A1, SNAI2, SPON1, TPSAB1, TPSB2, UGDH
